Organism: Homo sapiens
Source: Enrichr library LINCS L1000 Chem Pert
Set type: genes differentially expressed after treatment with a drug or compound
Resource: https://clue.io/

Up-regulated or higher (15):
ADCY3, ARHGDIB, ARMC8, BTN3A1, CBLL1, CD47, CYP2W1, GJD2, GPATCH3, GPLD1, GRK3, OLFML2B, PSME2, PTPN22, STXBP2

Down-regulated or lower (18):
ASMTL, IGHM, BHLHE40, FERMT2, DICER1, HLA-DMA, FMO2, EED, IL13RA1, ESR1, AKT1, RAB11FIP2, HSPH1, CCR9, CDKN2D, NOSIP, MELK, AMACR

Set: CPC013 A375 6H-hy-10161-10.0
